Set: LJP008 A549 24H-GSK-1059615-1.11
Species: Homo sapiens
Database: Enrichr library LINCS L1000 Chem Pert
Set type: genes differentially expressed after treatment with a drug or compound
Resource: https://clue.io/

Up-regulated or higher (5):
CCNE2 DUSP6 NT5E SRGN TIMP1

Down-regulated or lower (8):
GALNT2, ASNS, CDA, KRT19, HLA-DQA1, SLC7A11, PIK3R1, HLA-DQB1
